# BA-02-FS63_1uM

Organism: Homo sapiens
Source: Harmonizome dataset NIBR DRUG-seq U2OS MoA Box Gene Expression Profiles
Set type: drug perturbation
Association: gene-drug perturbation associations by differential expression of gene following drug perturbation
Measurement: gene expression by RNA-seq

Dose=1uM, (6aR,9R)-N9,N9-diethyl-N7-methyl-N7-phenyl-6,6a,8,9-tetrahydroindolo[4,3-fg]quinoline-7,9(4H)-dicarboxamide (Novartis, 45482794)

Increased expression (19):
- SERP1 (stress associated endoplasmic reticulum protein 1)
- PPDPF (pancreatic progenitor cell differentiation and proliferation factor)
- RPL31 (ribosomal protein L31)
- RHOG (ras homolog family member G)
- CLPP (caseinolytic mitochondrial matrix peptidase proteolytic subunit)
- PGP (phosphoglycolate phosphatase)
- HSPB1 (heat shock protein family B (small) member 1)
- GNA12 (G protein subunit alpha 12)
- COPZ1 (coat protein complex I subunit zeta 1)
- PRRX2 (paired related homeobox 2)
- FBXW5 (F-box and WD repeat domain containing 5)
- VAPA (VAMP associated protein A)
- PHPT1 (phosphohistidine phosphatase 1)
- NSMCE1 (NSE1 component of SMC5/6 complex)
- MTA3 (metastasis associated 1 family member 3)
- WDR13 (WD repeat domain 13)
- CAMTA1 (calmodulin binding transcription activator 1)
- RPLP1 (ribosomal protein lateral stalk subunit P1)
- ZNF630 (zinc finger protein 630)

Decreased expression (2):
- JPH3 (junctophilin 3)
- ZCCHC24 (zinc finger CCHC-type containing 24)

Link: https://pubchem.ncbi.nlm.nih.gov/compound/45482794
